# Niclosamide (olamine)_A-427

Organism: Homo sapiens
Source: Harmonizome dataset Tahoe Therapeutics Tahoe 100M Perturbation Atlas
Set type: drug perturbation
Association: gene-drug perturbation associations by differential expression of gene following drug perturbation
Measurement: gene expression by RNA-seq

Niclosamide (olamine) perturbation in A-427 cell line (Tahoe Therapeutics)

Increased expression (100):
- HSP90AB1 (heat shock protein 90 alpha family class B member 1)
- HSP90AA1 (heat shock protein 90 alpha family class A member 1)
- HSP90B1 (heat shock protein 90 beta family member 1)
- HSPD1 (heat shock protein family D (Hsp60) member 1)
- SLC2A3 (solute carrier family 2 member 3)
- H1-0 (H1.0 linker histone)
- XPO1 (exportin 1)
- FXR1 (FMR1 autosomal homolog 1)
- PTMA (prothymosin alpha)
- ERRFI1 (ERBB receptor feedback inhibitor 1)
- PABPC1 (poly(A) binding protein cytoplasmic 1)
- NAP1L1 (nucleosome assembly protein 1 like 1)
- EEF2 (eukaryotic translation elongation factor 2)
- GPBP1 (GC-rich promoter binding protein 1)
- NPM1 (nucleophosmin 1)
- EIF4A2 (eukaryotic translation initiation factor 4A2)
- SPAG9 (sperm associated antigen 9)
- SLC38A1 (solute carrier family 38 member 1)
- PPP6R3 (protein phosphatase 6 regulatory subunit 3)
- ITGB1 (integrin subunit beta 1)
- ERO1A (endoplasmic reticulum oxidoreductase 1 alpha)
- HNRNPU (heterogeneous nuclear ribonucleoprotein U)
- TXNRD1 (thioredoxin reductase 1)
- ANXA1 (annexin A1)
- KDM3A (lysine demethylase 3A)
- HSPA5 (heat shock protein family A (Hsp70) member 5)
- PTGES3 (prostaglandin E synthase 3)
- PUM2 (pumilio RNA binding family member 2)
- CANX (calnexin)
- RBM39 (RNA binding motif protein 39)
- DIP2B (DIP2 acetate--CoA ligase B (putative))
- HSPA9 (heat shock protein family A (Hsp70) member 9)
- CALR (calreticulin)
- MED13L (mediator complex subunit 13L)
- MARCHF6 (membrane associated ring-CH-type finger 6)
- HNRNPA2B1 (heterogeneous nuclear ribonucleoprotein A2/B1)
- BIRC6 (baculoviral IAP repeat containing 6)
- TOP2A (DNA topoisomerase II alpha)
- PDK4 (pyruvate dehydrogenase kinase 4)
- PDIA6 (protein disulfide isomerase family A member 6)
- SQSTM1 (sequestosome 1)
- HSPH1 (heat shock protein family H (Hsp110) member 1)
- KMT2E (lysine methyltransferase 2E (inactive))
- P4HA1 (prolyl 4-hydroxylase subunit alpha 1)
- MLLT10 (MLLT10 histone lysine methyltransferase DOT1L cofactor)
- WAC (WW domain containing adaptor with coiled-coil)
- NUCKS1 (nuclear casein kinase and cyclin dependent kinase substrate 1)
- DYRK1A (dual specificity tyrosine phosphorylation regulated kinase 1A)
- KPNB1 (karyopherin subunit beta 1)
- TAF1D (TATA-box binding protein associated factor, RNA polymerase I subunit D)
- PSMD2 (proteasome 26S subunit ubiquitin receptor, non-ATPase 2)
- ECT2 (epithelial cell transforming 2)
- RAB1A (RAB1A, member RAS oncogene family)
- SETD5 (SET domain containing 5)
- KLF6 (KLF transcription factor 6)
- CLDN1 (claudin 1)
- IGF2BP3 (insulin like growth factor 2 mRNA binding protein 3)
- DHX36 (DEAH-box helicase 36)
- NAMPT (nicotinamide phosphoribosyltransferase)
- PPP2R2A (protein phosphatase 2 regulatory subunit Balpha)
- LRPPRC (leucine rich pentatricopeptide repeat containing)
- THOC1 (THO complex subunit 1)
- YWHAZ (tyrosine 3-monooxygenase/tryptophan 5-monooxygenase activation protein zeta)
- BIRC3 (baculoviral IAP repeat containing 3)
- CPOX (coproporphyrinogen oxidase)
- MDM2 (MDM2 proto-oncogene)
- SMG1 (SMG1 nonsense mediated mRNA decay associated PI3K related kinase)
- MATR3 (matrin 3)
- NIPBL (NIPBL cohesin loading factor)
- PRRC2C (proline rich coiled-coil 2C)
- PRKDC (protein kinase, DNA-activated, catalytic subunit)
- HNRNPA1 (heterogeneous nuclear ribonucleoprotein A1)
- CCT4 (chaperonin containing TCP1 subunit 4)
- EPRS1 (glutamyl-prolyl-tRNA synthetase 1)
- LDHB (lactate dehydrogenase B)
- KTN1 (kinectin 1)
- PAPOLA (poly(A) polymerase alpha)
- ARID4B (AT-rich interaction domain 4B)
- ZNF292 (zinc finger protein 292)
- NPEPPS (aminopeptidase puromycin sensitive)
- TFG (trafficking from ER to golgi regulator)
- HSPB1 (heat shock protein family B (small) member 1)
- APP (amyloid beta precursor protein)
- EIF4G1 (eukaryotic translation initiation factor 4 gamma 1)
- RBPJ (recombination signal binding protein for immunoglobulin kappa J region)
- U2SURP (U2 snRNP associated SURP domain containing)
- CNOT2 (CCR4-NOT transcription complex subunit 2)
- CAMTA1 (calmodulin binding transcription activator 1)
- NOLC1 (nucleolar and coiled-body phosphoprotein 1)
- HNRNPH1 (heterogeneous nuclear ribonucleoprotein H1)
- KIF5B (kinesin family member 5B)
- TRIO (trio Rho guanine nucleotide exchange factor)
- ALDH1A1 (aldehyde dehydrogenase 1 family member A1)
- BAZ2A (bromodomain adjacent to zinc finger domain 2A)
- CCT5 (chaperonin containing TCP1 subunit 5)
- VAPA (VAMP associated protein A)
- SF3B2 (splicing factor 3b subunit 2)
- PDIA3 (protein disulfide isomerase family A member 3)
- EIF4G2 (eukaryotic translation initiation factor 4 gamma 2)
- CXADR (CXADR cell adhesion molecule)

Decreased expression (100):
- SEMA3A (semaphorin 3A)
- NLGN1 (neuroligin 1)
- PDE4D (phosphodiesterase 4D)
- AREG (amphiregulin)
- PCDH7 (protocadherin 7)
- TMSB10 (thymosin beta 10)
- DPYD (dihydropyrimidine dehydrogenase)
- ZBTB20 (zinc finger and BTB domain containing 20)
- TENM3 (teneurin transmembrane protein 3)
- CELF2 (CUGBP Elav-like family member 2)
- SLC38A2 (solute carrier family 38 member 2)
- PDGFC (platelet derived growth factor C)
- MTAP (methylthioadenosine phosphorylase)
- ERBB4 (erb-b2 receptor tyrosine kinase 4)
- LRRTM4 (leucine rich repeat transmembrane neuronal 4)
- SMURF2 (SMAD specific E3 ubiquitin protein ligase 2)
- GAPDH (glyceraldehyde-3-phosphate dehydrogenase)
- EHBP1 (EH domain binding protein 1)
- EDARADD (EDAR associated via death domain)
- NEBL (nebulette)
- ANKS1B (ankyrin repeat and sterile alpha motif domain containing 1B)
- HMGA2 (high mobility group AT-hook 2)
- CCSER1 (coiled-coil serine rich protein 1)
- IMMP2L (inner mitochondrial membrane peptidase subunit 2)
- ANKRD12 (ankyrin repeat domain 12)
- SEMA3C (semaphorin 3C)
- ZNF804A (zinc finger protein 804A)
- CMIP (c-Maf inducing protein)
- ROBO2 (roundabout guidance receptor 2)
- RPS12 (ribosomal protein S12)
- NR5A2 (nuclear receptor subfamily 5 group A member 2)
- MARCHF4 (membrane associated ring-CH-type finger 4)
- RIMS2 (regulating synaptic membrane exocytosis 2)
- ZSWIM6 (zinc finger SWIM-type containing 6)
- RABGAP1L (RAB GTPase activating protein 1 like)
- DTNA (dystrobrevin alpha)
- RASAL2 (RAS protein activator like 2)
- NRXN3 (neurexin 3)
- VIM (vimentin)
- DST (dystonin)
- TEAD1 (TEA domain transcription factor 1)
- CDH12 (cadherin 12)
- RTN4 (reticulon 4)
- CCN2 (cellular communication network factor 2)
- EGR1 (early growth response 1)
- NABP1 (nucleic acid binding protein 1)
- DLC1 (DLC1 Rho GTPase activating protein)
- RPLP2 (ribosomal protein lateral stalk subunit P2)
- TAS2R14 (taste 2 receptor member 14)
- NFAT5 (nuclear factor of activated T cells 5)
- MSRB3 (methionine sulfoxide reductase B3)
- EXOC6B (exocyst complex component 6B)
- VCL (vinculin)
- PRR16 (proline rich 16)
- DCBLD2 (discoidin, CUB and LCCL domain containing 2)
- RANBP17 (RAN binding protein 17)
- CUBN (cubilin)
- NFE2L2 (NFE2 like bZIP transcription factor 2)
- NHSL1 (NHS like 1)
- SMYD3 (SET and MYND domain containing 3)
- UAP1 (UDP-N-acetylglucosamine pyrophosphorylase 1)
- ANKUB1 (ankyrin repeat and ubiquitin domain containing 1)
- MYPN (myopalladin)
- EXOC4 (exocyst complex component 4)
- RPL12 (ribosomal protein L12)
- TEAD4 (TEA domain transcription factor 4)
- NCEH1 (neutral cholesterol ester hydrolase 1)
- RPL26 (ribosomal protein L26)
- TRAPPC9 (trafficking protein particle complex subunit 9)
- PHF14 (PHD finger protein 14)
- RPS6 (ribosomal protein S6)
- NEGR1 (neuronal growth regulator 1)
- TMCC1 (transmembrane and coiled-coil domain family 1)
- CEP112 (centrosomal protein 112)
- RPL37 (ribosomal protein L37)
- ANKRD28 (ankyrin repeat domain 28)
- RERE (arginine-glutamic acid dipeptide repeats)
- RPS19 (ribosomal protein S19)
- EIF4G3 (eukaryotic translation initiation factor 4 gamma 3)
- RAD51B (RAD51 paralog B)
- RPL9 (ribosomal protein L9)
- ANKRD17 (ankyrin repeat domain 17)
- MYL12B (myosin light chain 12B)
- RSU1 (Ras suppressor protein 1)
- RPL11 (ribosomal protein L11)
- CNRIP1 (cannabinoid receptor interacting protein 1)
- AGAP1 (ArfGAP with GTPase domain, ankyrin repeat and PH domain 1)
- CARD16 (caspase recruitment domain family member 16)
- NAALADL2 (N-acetylated alpha-linked acidic dipeptidase like 2)
- RPS13 (ribosomal protein S13)
- RPS29 (ribosomal protein S29)
- SPIDR (scaffold protein involved in DNA repair)
- RPS2 (ribosomal protein S2)
- MAP3K14 (mitogen-activated protein kinase kinase kinase 14)
- KPNA4 (karyopherin subunit alpha 4)
- BCAS3 (BCAS3 microtubule associated cell migration factor)
- KCNQ5 (potassium voltage-gated channel subfamily Q member 5)
- DOCK1 (dedicator of cytokinesis 1)
- CDC42BPA (CDC42 binding protein kinase alpha)
- EGFR (epidermal growth factor receptor)
